# Lack Ran-Mediated Toxicity Knock-In GSE142603 1

Organism: Mus musculus
Source: Enrichr library RNAseq Automatic GEO Signatures Mouse
Set type: genes differentially expressed between conditions of a GEO RNA-seq study

Up-regulated or higher (250):
Swi5, Dlk2, Gmppb, RP23-354L15.1, Zfpl1, Rpl12, Mrps18c, Egr1, Srf, Arf2, Plekhj1, Pex6, Naxd, Cox20, CR974586.1, Ubald1, Mt3, Atp6v1f, Txndc9, Psmb4, Arl4d, Nat14, Slx9, Bst2, Nop10,
Ostc, Mkks, Lpar2, Alkbh6, Gm26992, Klf2, Serinc2, Nr4a1, Pak1ip1, Taf15, Gadd45b, Snrnp35, Polr2g, Rbx1, Ifi27, Ap3s1, Dhrsx, Tra2b, Dusp5, Ndufaf1, Dtymk, Snca, Tceal5, Fcgr3, Gm16204,
Nptx2, Hnrnph3, H3f3b, F8a, Tamalin, Psenen-ps, GM20499, Gm10309, Dnajb6, Anp32a, Klhl41, Dcakd, Armc10, Mfng, Uqcrb, Igsf8, Spry4, Sertad1, 1110004F10Rik, Apold1, Tmem107, Fam162a, Fosb, Bex4, Ncbp2,
Gm16199, Gm12481, Gskip, Bex2, Ackr1, Eif3g, Phlda1, Eif2s3x, Ruvbl1, Sbds, Agtr1a, Rab3ip, Junb, Ctsz, Polr2i, Hmces, Gm12138, Llph, Serf1, Pkig, Tspan13, Stk40, Gm7244, Gm10563, Exosc9,
Ints7, Syt9, Kcnf1, Igf2bp2, Srsf3, Ube2s, Pcbp1, Colgalt2, Ndufs6, Pdcd5, Rbp1, Atp5if1, Trmt112-ps2, Pdrg1, Mrpl42, Dok5, Emd, Creld1, Mrps25, Clmp, Hsbp1, Cnbp, Wfdc1, Lyrm4, Ppdpf,
Mcm6, Chchd6, Spcs2, Med10, Crem, Cox4i2, Dnajb5, Dad1, Dhrs7, Dusp14, Rpl10, Gpx6, Atf5, Mrpl51, Tle3, Mob4, Lypla2, Arpc5l, Esd, Bcl2a1b, Selenok, Rbm42, Pcdhga8, H4c9, Gtpbp6,
Ppp1r11, Mrpl33, Tmem258, Nab2, Tpm1, Clic1, H2ac25, Lamtor5, Dnajc9, Dusp6, Arf4, Lbhd1, Tceal3, Rpl18, Dusp4, Aldh2, Dhrs3, Vgf, Gabarap, Ehbp1l1, Rps19, Arc, Cgref1, H2az1, Crip2,
Ap1s3, Cbfa2t3, Snrpc, L3mbtl3, Arsj, Zbtb46, Coa3, Znhit1, Ubald2, Gm12015, Limd2, Dusp1, Rpl3, Ctsh, Chst10, Tysnd1, Fbll1, Tmem256, Mcfd2, Dynll1, Slc25a34, Cyren, Syndig1, Sybu, Gm19426,
Tusc3, Morf4l2, Snrpd3, Midn, Tspan31, Grcc10, Trib1, Ucma, Btnl10, Anapc16, Tmed9, Rps16, Elof1, Coq10b, Gm33707, Bex1, Tap2, Cstf2t, Ifi44, GM10172, Rprml, Snrpa, Rnf169, Gm10146, Fhad1,
Timm17b, Fbln2, Dpysl5, Pglyrp1, GM20390, Pfdn1, Sf3a2, Gm13889, Ift57, Ndufb4c, Fam220a, Hebp1, Sprr1a, Hax1, Nudt3, Adamts8, Dand5, Snrpd2, Dapk3, Spint1, Arpc3, Tceal9, Tceal8, Irgm2, Hexim1

Down-regulated or lower (250):
Stk24, Slc45a3, Cep295, Grem1, Rad50, Fbxl20, Heph, Slc12a2, Tnrc6b, Htt, Vwa8, Kif13b, Endod1, Nckap1l, Chpt1, Cep290, Ccdc116, Gm14391, Ercc6l2, Ksr2, Dennd5a, Trappc10, Syt2, Pstk, Shprh,
Sema4d, Itgad, Fbxo38, Slc16a8, Adi1, Neo1, Aff2, Sorbs1, Palb2, Abca6, Itgb4, Llgl1, Rnf123, Erbin, Slc36a4, Srrm2, Pcm1, Lrrc27, Zkscan2, Gm20472, Lgals2, Zim1, Shcbp1l, Epx, Scn1a,
Jakmip3, Trmt11, Dst, Phka1, Dop1a, Fancm, Abca2, Topbp1, Zc3h6, Slc38a9, Cpeb2, Pygm, Pag1, Slc4a9, Gm18609, Znrf3, Mlph, Ttc21b, Nwd1, Slc4a4, Heatr5a, Tdrd6, Nbas, Igsf1, Zfp652,
Ccer1, Cd3d, Secisbp2l, Plekhm2, Lama2, Slc24a4, Dcp2, Slc39a12, Camta1, Gabrb2, Syn3, Med12, Ano4, Gab2, Enpp2, BC035947, Sgpp2, Zzef1, Pcdhb16, Kctd18, Clca4c-ps, Uprt, Prrg1, Trim43b, Pcdh11x,
Bbx, Nova1, Hipk2, Samd11, Epg5, Kcnj16, Gli3, Serinc5, Fbxo32, Pla2g3, Naaladl1, Pakap, Tacr1, Pura, Ppargc1b, Tbc1d2b, Atp7b, Chd6, Dennd4a, Zkscan16, Arhgef37, Itpr2, Dip2a, Ankrd44, Spag9,
Catspere2, 4930590J08Rik, Tulp4, B430203G13Rik, Hcn2, Scaf11, Tnik, Gm42791, Atp13a5, Pcdhgb1, Rab30, Lrrc75b, Slc9a7, Tapt1, Itih3, Chat, Frem2, Qsox1, Mapk6, Has3, Lyst, Kif5c, Fgfr3, Cyfip1, Slamf6,
Nacc2, Usp42, BC005561, Adamts3, Prkdc, Kif13a, Kdm5d, Aldh1a1, Slc38a2, Cdc42bpa, Elac1, Hhip, Usp53, Micall2, Fstl1, Mad1l1, Zfp445, Atp1b2, Frs2, Abl1, Arid4b, Ror1, Rora, Igdcc4, Cux1, Iws1,
Dcaf17, Eps8l3, Hps6, Trpm3, Gm6641, Cdr2l, Ubap1l, Padi2, Nfat5, Ndst1, Lyrm9, Rpl3-ps1, Ppargc1a, Nlgn1, Tmem229a, Atraid, Heatr5b, Lactb2, Ppip5k2, Dennd2d, Gprin3, Pdgfra, Frmpd4, Foxn3, Zfp992,
Nox4, Gm17022, Osgepl1, AW822252, Mdm4, Adra2b, Nlrp2, Fam228b, Gm29427, Ubxn2a, Crispld1, Gpc5, Lnpep, Pde8a, Bcat1, Ptprz1, Greb1, Fzd10, Gm43064, Uty, Ptprd, Atl3, Kif21b, Zbtb7b, Clmn,
Smarcal1, Gm8010, Pcid2, Kcnj10, Cmah, Amd-ps3, Washc2, GM21958, Gm3257, Slc26a5, Notch3, Pced1a, Slc7a10, Vasn, Rsf1, Pcdhga4, Axl, Polr3a, Peg3, Fam135a, Ccp110, Cerk, Scd1, Pdpr

Study: GSE142603
